Gene set: haloperidol-5273
Species: Homo sapiens
Database: Harmonizome dataset CMAP Signatures of Differentially Expressed Genes for Small Molecules
Set type: small molecule perturbation
Association: gene-small molecule associations by differential expression of gene following small molecule perturbation
Measurement: gene expression by microarray

Increased expression (100):
CACNA1I, CYP26A1, SFRP4, ACADS, EPM2A, NPM3, TDRD12, MAP4, SLC39A9, EFNB3, NFKBIL1, PBX2, HOXA10, MEFV, FBXW10B, CSTF2T, MIP, BCL2L2, DUSP10, CT62, ATP11A, FBXO41, KIF2A, PLCD1, RAPGEF2,
FZR1, AP1S1, SLCO4C1, SRP72, IFIT1, PLA2G3, CAV2, NFATC1, UNC119, AKAP13, SNCAIP, DDIT4, PLAT, CCRL2, ITPR1, PPARA, ARFGEF2, PIP5K1A, GABRA2, MYT1, KCNS1, BUB1, GFI1, IRS2, KRT17,
TTC38, COL1A1, FMO5, EDA, INHBE, GCNT2, SLC2A5, PTPRD, SCN10A, CCL27, HROB, ATAT1, OAS1, ZSWIM1, FLOT1, DLGAP1, COL10A1, TFAP2A, HPS1, ZER1, CFAP410, CDK18, BTF3P11, HEY2, RUNX1,
TFAP2B, DGCR2, PRDX2, NDUFAF5, PHF8, SH3BP2, CACNA2D2, SLC35E2A, PYY, DGKQ, LRP1B, PRKACG, GFER, NRN1, HLA-DQA1, MST1, TBC1D22A, INPP5J, SNX29P2, AKAP17A, CHRNB3, CSF1, RGL1, TULP1, SPARCL1

Decreased expression (98):
ABCA7, ABHD17B, ABHD18, ACBD4, ADAP2, ADAT1, ALPK1, B4GALT2, CAMK4, CBX8, CDK20, CEP295, CHM, CMKLR2, CSF1R, CYP20A1, CYP2R1, DAPP1, DCAF13, DENND4C, DLST, DRD1, FAABTP, FAAP24, GDAP1,
GFPT2, GINS4, GNG3, GNL3LP1, GTF2H3, GUSBP3, H1-3, H4C6, HAMP, HERC3, IDI2-AS1, IFT140, KCNN4, KLHL27, LRP2, LRRC37A3, LY6G6C, MBTD1, MINDY1, MYOZ3, NACA4P, NME5, NOCT, OSGIN1, PARD6B,
PCDHA9, PCDHB3, PDE6B, PDPR, PHEX, PLEKHA2, PLPPR1, PREX2, PRKCE, PRRG4, PRSS53, RAB3D, RABL6, RAD54L2, RALGPS2, RPGRIP1L, RPL13P5, SERPINF1, SNAPC2, SPRYD7, SRD5A3, SSR3, STIM1, SUV39H2, SUZ12P1,
TESK1, TIMM50, TMEM242, TNFSF18, TRIM16, TRMT2B, TTLL1, UBQLN4, USB1, VASH2, VEZT, VLDLR, WDR62, XPNPEP3, XRCC2, ZNF134, ZNF160, ZNF324, ZNF34, ZNF428, ZNF611, ZNF652, ZNF721
